Organism: Homo sapiens
Source: Harmonizome dataset LINCS L1000 CMAP Signatures of Differentially Expressed Genes for Small Molecules
Set type: small molecule perturbation
Association: gene-small molecule associations by differential expression of gene following small molecule perturbation
Measurement: gene expression by L1000 assay

Increased expression (127):
IFI30, SSPN, RGS2, ANPEP, FMO3, NPTX2, PELI1, TDO2, EN1, LGALS4, SHB, WSB1, CLC, FXYD6, DHRS3, STON1, FPR1, TMEM158, AGAP1, IL10RA, RUBCNL, REG1A, PLIN2, CRABP1, ENPEP,
MMP1, XCL1, MMP7, ADIRF, PLA2G2A, DEFA5, MNDA, CD52, MMP9, PDGFRA, GMFG, HSPH1, KRT23, PLCB1, CD200, COXFA4L2, LYZ, PPP1R15A, 1060P11.3, CLEC5A, MEIS2, ZNF292, DUSP6, FOS, IGHM,
ZNF423, KLF4, DDIT4, A2M, SLC38A1, DNAJB1, HERPUD1, CD163, CSRP1, RNF128, ADA, BLNK, SCD5, EGR1, EPAS1, TYROBP, MAFB, TRIB3, FGFR2, EIF5, CPE, MAN1A1, SOX11, FCER1G, ARHGAP32,
CX3CR1, DUSP2, RAPGEF5, FHL1, FGR, DCN, HLA-DQA1, GATA2, TBX3, RGCC, HBB, ATF3, C5AR1, RARRES2, TRDV3, TMSB15A, CLEC2B, HES1, EREG, HSPA6, BAG3, MCL1, RTN2, CHI3L1, HLA-DQB1,
CEBPB, ETS2, GPNMB, SLC38A2, CD14, SNAI2, IGL, PTPRE, S100A9, BTG1, SLC6A8, CCR1, KCTD12, HSPA1A, IER5, S100A8, CD300A, LOC100505650, SERPING1, SLC2A5, HMOX1, WNT5A, MT1M, PROM1, FCGBP,
HSD17B6, OLFM4

Decreased expression (59):
- CHPT1 (choline phosphotransferase 1)
- EIF1AY (eukaryotic translation initiation factor 1A Y-linked)
- C5orf15 (chromosome 5 open reading frame 15)
- IL6ST (interleukin 6 cytokine family signal transducer)
- EMP3 (epithelial membrane protein 3 (MAM blood group))
- TXNDC9 (thioredoxin domain containing 9)
- ATP6V0E2 (ATPase H+ transporting V0 subunit e2)
- AURKA (aurora kinase A)
- RASA1 (RAS p21 protein activator 1)
- HIGD1A (HIG1 hypoxia inducible domain family member 1A)
- SUV39H1 (SUV39H1 histone lysine methyltransferase)
- ATP6V0E1 (ATPase H+ transporting V0 subunit e1)
- UCHL1 (ubiquitin C-terminal hydrolase L1)
- COG2 (component of oligomeric golgi complex 2)
- POLG2 (DNA polymerase gamma 2, accessory subunit)
- NAT1 (N-acetyltransferase 1)
- SFN (stratifin)
- CCNF (cyclin F)
- SERPINE2 (serpin family E member 2)
- LAMC1 (laminin subunit gamma 1)
- UXS1 (UDP-glucuronate decarboxylase 1)
- NOTCH2 (notch receptor 2)
- SEPTIN11 (septin 11)
- ZNF185 (zinc finger protein 185 with LIM domain)
- LAMP1 (lysosome associated membrane protein 1)
- ANXA7 (annexin A7)
- PEBP1 (phosphatidylethanolamine binding protein 1)
- B3GNT1
- PDGFC (platelet derived growth factor C)
- PTTG1 (PTTG1 regulator of sister chromatid separation, securin)
- TSPAN3 (tetraspanin 3)
- BLVRA (biliverdin reductase A)
- RCAN1 (regulator of calcineurin 1)
- LRIG1 (leucine rich repeats and immunoglobulin like domains 1)
- GRWD1 (glutamate rich WD repeat containing 1)
- TNIP1 (TNFAIP3 interacting protein 1)
- RAB4A (RAB4A, member RAS oncogene family)
- AGT (angiotensinogen)
- CBR3 (carbonyl reductase 3)
- SKP1 (S-phase kinase associated protein 1)
- CD59 (CD59 molecule (CD59 blood group))
- ECI2 (enoyl-CoA delta isomerase 2)
- MAGED1 (MAGE family member D1)
- NUP98 (nucleoporin 98 and 96 precursor)
- GALNT10 (polypeptide N-acetylgalactosaminyltransferase 10)
- SLC9D1 (solute carrier family 9 member D1)
- ERBB2 (erb-b2 receptor tyrosine kinase 2)
- ARL6IP5 (ARF like GTPase 6 interacting protein 5)
- LAPTM4B (lysosomal protein transmembrane 4 beta)
- GPX3 (glutathione peroxidase 3)
- G3BP1 (G3BP stress granule assembly factor 1)
- KDELR2 (KDEL endoplasmic reticulum protein retention receptor 2)
- ALCAM (activated leukocyte cell adhesion molecule)
- TGFBR2 (transforming growth factor beta receptor 2)
- TNFRSF10B (TNF receptor superfamily member 10b)
- BST2 (bone marrow stromal cell antigen 2)
- SRPX (sushi repeat containing protein X-linked)
- WFDC2 (WAP four-disulfide core domain 2)
- ZMAT3 (zinc finger matrin-type 3)

Set: BRD-A59145032_-666_HA1E_6.0_h_10.0_um
